# BRD-K72414522_AZD-5438_MCF7_3_h_1.11_um

Organism: Homo sapiens
Source: Harmonizome dataset LINCS L1000 CMAP Signatures of Differentially Expressed Genes for Small Molecules
Set type: small molecule perturbation
Association: gene-small molecule associations by differential expression of gene following small molecule perturbation
Measurement: gene expression by L1000 assay

Increased expression (64):
1060P11.3, AIF1, APOE, CALD1, CD74, CFB, CPM, CXCL8, CYC1, ELOVL5, EPCAM, FGFR3, FKBP1A, GMPR, GPX3, HLA-DQA1, IFI6, IFIT1, IFITM3, IGFBP2, IGFBP7, ISG15, LAPTM4B, LGALS1, LYN,
MAOA, MSMB, MT1E, MT1F, MT1M, MYO6, NDRG1, NMU, NRGN, PDE1A, PI4KA, PLAAT3, PPFIBP1, PRAME, PRDX2, PRKAR2B, PRKCH, PRKCQ, PRKDC, QPCT, S100A2, SAT1, SDC2, SERPINB6, SERPINE2,
SERPINI1, SLC39A4, SLC4A4, SNHG32, SORD, SSR3, SST, TIMP1, TMEM45A, TPD52, VCAN, VEGFA, VIM, XCL1

Decreased expression (51):
ACBD3 AKR1B10 ALDH3A1 ARID4B ATP1B1 AURKA AUTS2 BARD1 BCL7B CADM1 CCNA2 CCNE2 CCNF CD24 CDC25A CDCA8 CDK13 CDK5R1 CEBPA CENPA DAAM1 DBF4 DICER1 EIF5 EXO1
FZD7 IGFBP4 IGHM JCHAIN KRCC1 MCM10 PEG10 POU2AF1 PRDM2 RAPGEF2 RBM38 RHOB RPP38 SCGB2A2 SELENBP1 SERTAD2 SLC30A1 SULF1 TFAP2C TLE1 TLE4 TNPO1 UCK2 WEE1 ZNF107
ZNF117
